Organism: Homo sapiens
Source: Enrichr library LINCS L1000 Chem Pert
Set type: genes differentially expressed after treatment with a drug or compound
Resource: https://clue.io/

Up-regulated or higher (90):
- ABCF2 (ATP binding cassette subfamily F member 2)
- ACTG1 (actin gamma 1)
- ADAMTS2 (ADAM metallopeptidase with thrombospondin type 1 motif 2)
- ADCY2 (adenylate cyclase 2)
- ADGRB1 (adhesion G protein-coupled receptor B1)
- ADM (adrenomedullin)
- AIM2 (absent in melanoma 2)
- ANGPT2 (angiopoietin 2)
- AOAH (acyloxyacyl hydrolase)
- AQP1 (aquaporin 1 (Colton blood group))
- ARL3 (ARF like GTPase 3)
- ARL4C (ARF like GTPase 4C)
- ARMH3 (armadillo like helical domain containing 3)
- ASAP1 (ArfGAP with SH3 domain, ankyrin repeat and PH domain 1)
- ASIC2 (acid sensing ion channel subunit 2)
- ASMT (acetylserotonin O-methyltransferase)
- ATG9A (autophagy related 9A)
- ATP5PD (ATP synthase peripheral stalk subunit d)
- ATP6V0C (ATPase H+ transporting V0 subunit c)
- ATP6V0E2 (ATPase H+ transporting V0 subunit e2)
- BAHD1 (bromo adjacent homology domain containing 1)
- BCAT2 (branched chain amino acid transaminase 2)
- BCL2L10 (BCL2 like 10)
- BEST2 (bestrophin 2)
- BIN1 (bridging integrator 1)
- BLNK (B cell linker)
- BLOC1S1 (biogenesis of lysosomal organelles complex 1 subunit 1)
- BMP8B (bone morphogenetic protein 8b)
- BTC (betacellulin)
- C6orf62 (chromosome 6 open reading frame 62)
- CALM1 (calmodulin 1)
- CASKIN2 (CASK interacting protein 2)
- CASP6 (caspase 6)
- CCL5 (C-C motif chemokine ligand 5)
- CCR3 (C-C motif chemokine receptor 3)
- CD55 (CD55 molecule (Cromer blood group))
- CDK10 (cyclin dependent kinase 10)
- CDV3 (CDV3 homolog)
- CEP83 (centrosomal protein 83)
- CERS4 (ceramide synthase 4)
- CHKA (choline kinase alpha)
- CLDN18 (claudin 18)
- CREB3L1 (cAMP responsive element binding protein 3 like 1)
- CRYGA (crystallin gamma A)
- CRYGC (crystallin gamma C)
- DDR1 (discoidin domain receptor tyrosine kinase 1)
- ECEL1 (endothelin converting enzyme like 1)
- EHD1 (EH domain containing 1)
- EHMT1 (euchromatic histone lysine methyltransferase 1)
- EPHB1 (EPH receptor B1)
- ERAP1 (endoplasmic reticulum aminopeptidase 1)
- ERBB3 (erb-b2 receptor tyrosine kinase 3)
- ERLIN2 (ER lipid raft associated 2)
- FAHD2A (fumarylacetoacetate hydrolase domain containing 2A)
- FGFR3 (fibroblast growth factor receptor 3)
- FMO2 (flavin containing dimethylaniline monoxygenase 2)
- FOXO1 (forkhead box O1)
- FXYD5 (FXYD domain containing ion transport regulator 5)
- GABRR2 (gamma-aminobutyric acid type A receptor subunit rho2)
- GAR1 (GAR1 ribonucleoprotein)
- GPAA1 (glycosylphosphatidylinositol anchor attachment 1)
- GTF2E2 (general transcription factor IIE subunit 2)
- GYS1 (glycogen synthase 1)
- HCN2 (hyperpolarization activated cyclic nucleotide gated potassium and sodium channel 2)
- HDC (histidine decarboxylase)
- HEMK1 (HemK methyltransferase 1, mitochondrial release factors N(5)-glutamine)
- HESX1 (HESX homeobox 1)
- HLTF (helicase like transcription factor)
- HNRNPH2 (heterogeneous nuclear ribonucleoprotein H2)
- HNRNPM (heterogeneous nuclear ribonucleoprotein M)
- ILK (integrin linked kinase)
- IPO13 (importin 13)
- KRT4 (keratin 4)
- MAN2B1 (mannosidase alpha class 2B member 1)
- NXT1 (nuclear transport factor 2 like export factor 1)
- OXSM (3-oxoacyl-ACP synthase, mitochondrial)
- PRKAR1B (protein kinase cAMP-dependent type I regulatory subunit beta)
- RC3H2 (ring finger and CCCH-type domains 2)
- SGF29 (SAGA complex associated factor 29)
- TBP (TATA-box binding protein)
- THRA (thyroid hormone receptor alpha)
- TNFRSF4 (TNF receptor superfamily member 4)
- TSPOAP1 (TSPO associated protein 1)
- XPNPEP2 (X-prolyl aminopeptidase 2)
- ZNF287 (zinc finger protein 287)
- ZNF783 (zinc finger protein 783)
- ZNHIT2 (zinc finger HIT-type containing 2)
- ZNHIT6 (zinc finger HIT-type containing 6)
- ZSCAN12 (zinc finger and SCAN domain containing 12)
- ZSCAN16 (zinc finger and SCAN domain containing 16)

Down-regulated or lower (122):
- ABAT (4-aminobutyrate aminotransferase)
- ABCG1 (ATP binding cassette subfamily G member 1)
- ADAMTS8 (ADAM metallopeptidase with thrombospondin type 1 motif 8)
- ADCY9 (adenylate cyclase 9)
- ADK (adenosine kinase)
- ALDH9A1 (aldehyde dehydrogenase 9 family member A1)
- ALDOA (aldolase, fructose-bisphosphate A)
- AOX1 (aldehyde oxidase 1)
- ATF1 (activating transcription factor 1)
- BCAR3 (BCAR3 adaptor protein, NSP family member)
- BIRC5 (baculoviral IAP repeat containing 5)
- BNIP3 (BCL2 interacting protein 3)
- CALU (calumenin)
- CASP1 (caspase 1)
- CDC42 (cell division cycle 42)
- CDC42BPA (CDC42 binding protein kinase alpha)
- CLEC1B (C-type lectin domain family 1 member B)
- CLEC2B (C-type lectin domain family 2 member B)
- CNOT3 (CCR4-NOT transcription complex subunit 3)
- COCH (cochlin)
- COLQ (collagen like tail subunit of asymmetric acetylcholinesterase)
- COX7B (cytochrome c oxidase subunit 7B)
- CRK (CRK proto-oncogene, adaptor protein)
- CTBP2 (C-terminal binding protein 2)
- CTTN (cortactin)
- CUL5 (cullin 5)
- CXCL2 (C-X-C motif chemokine ligand 2)
- CXCR5 (C-X-C motif chemokine receptor 5)
- CYP2A7P1 (cytochrome P450 family 2 subfamily A member 7 pseudogene 1)
- DLEC1 (DLEC1 cilia and flagella associated protein)
- DTNA (dystrobrevin alpha)
- EDA2R (ectodysplasin A2 receptor)
- EYA2 (EYA transcriptional coactivator and phosphatase 2)
- FAH (fumarylacetoacetate hydrolase)
- FAM234B (family with sequence similarity 234 member B)
- GPD2 (glycerol-3-phosphate dehydrogenase 2)
- HAVCR1 (hepatitis A virus cellular receptor 1)
- HNRNPH3 (heterogeneous nuclear ribonucleoprotein H3)
- HUS1 (HUS1 checkpoint clamp component)
- ID3 (inhibitor of DNA binding 3)
- ID4 (inhibitor of DNA binding 4)
- IDH3B (isocitrate dehydrogenase (NAD(+)) 3 non-catalytic subunit beta)
- IER3IP1 (immediate early response 3 interacting protein 1)
- IFI44L (interferon induced protein 44 like)
- IGF1R (insulin like growth factor 1 receptor)
- IL13RA1 (interleukin 13 receptor subunit alpha 1)
- IMPDH1 (inosine monophosphate dehydrogenase 1)
- INPP4A (inositol polyphosphate-4-phosphatase type I A)
- ITGB5 (integrin subunit beta 5)
- ITGB6 (integrin subunit beta 6)
- ITPR1 (inositol 1,4,5-trisphosphate receptor type 1)
- JTB (jumping translocation breakpoint)
- KDM3A (lysine demethylase 3A)
- KDM4A (lysine demethylase 4A)
- KIF5C (kinesin family member 5C)
- KLHL26 (kelch like family member 26)
- L1CAM (L1 cell adhesion molecule)
- L1TD1 (LINE1 type transposase domain containing 1)
- LIG3 (DNA ligase 3)
- LOX (lysyl oxidase)
- MARF1 (meiosis regulator and mRNA stability factor 1)
- MARS1 (methionyl-tRNA synthetase 1)
- NAV2 (neuron navigator 2)
- NBPF10 (NBPF member 10)
- NFATC4 (nuclear factor of activated T cells 4)
- NFKBIE (NFKB inhibitor epsilon)
- NOX4 (NADPH oxidase 4)
- NPAS1 (neuronal PAS domain protein 1)
- NPM1 (nucleophosmin 1)
- NQO2 (N-ribosyldihydronicotinamide:quinone dehydrogenase 2)
- NR2E3 (nuclear receptor subfamily 2 group E member 3)
- NRP1 (neuropilin 1)
- NSUN6 (NOP2/Sun RNA methyltransferase 6)
- OPTN (optineurin)
- OTOF (otoferlin)
- P2RY2 (purinergic receptor P2Y2)
- PATJ (PATJ crumbs cell polarity complex component)
- PGRMC1 (progesterone receptor membrane component 1)
- PIH1D1 (PIH1 domain containing 1)
- PKLR (pyruvate kinase L/R)
- PLP1 (proteolipid protein 1)
- PLSCR2 (phospholipid scramblase 2)
- PLXDC1 (plexin domain containing 1)
- PLXNA1 (plexin A1)
- PMS2P1 (PMS1 homolog 2, mismatch repair system component pseudogene 1)
- PNLIPRP2 (pancreatic lipase related protein 2 (gene/pseudogene))
- PPFIBP2 (PPFIB scaffold protein 2)
- PPIA (peptidylprolyl isomerase A)
- PPP1R14D (protein phosphatase 1 regulatory inhibitor subunit 14D)
- PRAME (PRAME nuclear receptor transcriptional regulator)
- PRNP (prion protein (Kanno blood group))
- PRR14 (proline rich 14)
- PSG1 (pregnancy specific beta-1-glycoprotein 1)
- PTPN22 (protein tyrosine phosphatase non-receptor type 22)
- RBFOX2 (RNA binding fox-1 homolog 2)
- RFPL2 (ret finger protein like 2)
- RFX1 (regulatory factor X1)
- RIMS2 (regulating synaptic membrane exocytosis 2)
- RNASEH2A (ribonuclease H2 subunit A)
- RPL18 (ribosomal protein L18)
- RRAGA (Ras related GTP binding A)
- SEC61A2 (SEC61 translocon subunit alpha 2)
- SLC22A1 (solute carrier family 22 member 1)
- SLC29A1 (solute carrier family 29 member 1 (Augustine blood group))
- SLC38A7 (solute carrier family 38 member 7)
- SNTB2 (syntrophin beta 2)
- SSTR3 (somatostatin receptor 3)
- SULT1E1 (sulfotransferase family 1E member 1)
- TAPBPL (TAP binding protein like)
- TAX1BP1 (Tax1 binding protein 1)
- TBX10 (T-box transcription factor 10)
- TCF3 (transcription factor 3)
- TCFL5 (transcription factor like 5)
- TFEB (transcription factor EB)
- TGFBR2 (transforming growth factor beta receptor 2)
- TJAP1 (tight junction associated protein 1)
- TLR5 (toll like receptor 5)
- TM4SF1 (transmembrane 4 L six family member 1)
- TMEM109 (transmembrane protein 109)
- USP7 (ubiquitin specific peptidase 7)
- WDR7 (WD repeat domain 7)
- WSB1 (WD repeat and SOCS box containing 1)

Set: CPC013 A549 6H-BRD-K03176945-10.0
